CPC005 MCF7 24H-e6 berbamine-10.0
Homo sapiens, Enrichr library LINCS L1000 Chem Pert

Set type: genes differentially expressed after treatment with a drug or compound
Resource: https://clue.io/

Up-regulated or higher (11):
- CEP104 (centrosomal protein 104)
- CDC20 (cell division cycle 20)
- ARHGAP28 (Rho GTPase activating protein 28)
- ADH5 (alcohol dehydrogenase 5 (class III), chi polypeptide)
- CA12 (carbonic anhydrase 12)
- CHRDL1 (chordin like 1)
- BATF (basic leucine zipper ATF-like transcription factor)
- GYS1 (glycogen synthase 1)
- NOTCH1 (notch receptor 1)
- GMNN (geminin DNA replication inhibitor)
- EP400 (E1A binding protein p400)

Down-regulated or lower (5):
- AFF1 (ALF transcription elongation factor 1)
- WASHC3 (WASH complex subunit 3)
- ATG9A (autophagy related 9A)
- BAD (BCL2 associated agonist of cell death)
- CREB3L1 (cAMP responsive element binding protein 3 like 1)
